Organism: Homo sapiens
Source: Enrichr library LINCS L1000 Chem Pert Consensus Sigs
Set type: genes differentially expressed after treatment with a drug or compound
Resource: https://maayanlab.cloud/sigcom-lincs/#/Download

Up-regulated or higher (247):
RECQL PYROXD1 NFASC A2M ESR1 SNAI2 TYROBP EXT1 PPIP5K2 SLC35D1 PCP4 POLG2 PTGIS HOPX LAMP5 DPYD GPNMB TM4SF4 MAGEA12 COL10A1 LUM APOH C1QA LIPG WBP11
MSMB GNAS COIL RFTN1 ZBED2 CDO1 TMEM176A TTR EFNA1 PLAT CPB2 HOXC6 FGB SLC20A1 SINHCAF FGA IKBKE AVL9 PBK SERPINA1 IL1RAP TMEM176B LSM5 SRGN C3
SORL1 TGFB1I1 HACD2 KDM5D HSD17B6 TMEM100 ERG DTL CDH19 DNAJB14 MS4A4A MTDH ISLR DDX39A CCNE2 TSPYL4 MXRA5 PTEN SCD SERPINA3 EPHA3 SPINK2 LAMA3 EFR3A ARMCX1
GOLGA8A FIS1 DUSP5 AKAP7 LMO2 P2RX5 MRPS30 SUB1 COL16A1 GATM PCTP CDCA4 LYPLA1 ST6GAL1 IFI16 SHCBP1 LACTB2 GC GAS1 SGCE IFI27 BHLHE41 SPARC SEC24D MPC1
ARHGDIB FXYD6 ZBTB10 DLD TUBGCP3 MRPL15 CLIC5 TAGLN TGM2 RARRES2 TRIM14 RAPGEF5 CEP170 MAGEA3 MGP TIMP3 C7 HCLS1 HERPUD1 DOCK4 NR2F2 UCHL5 CD53 LAMB1 UCP2
SGK1 GOLGA8H C1QB CFH ISL1 PALLD GBP1 LGALS3BP CDH5 CRLF3 CTSD MSLN HAUS3 MMP9 FRMD4B MED23 SERPINF1 BEX1 TMEM70 CLEC11A BTBD3 KLF10 ADGRL2 POLE2 IL13RA2
KIF14 SCRG1 GSPT2 C1R INSR ADGRF5 SPINK1 PDLIM3 SPON2 LXN CEP57 SERPINB5 SERPINA5 CAVIN3 SLC30A1 BGN RNH1 AMIGO2 TF DACT1 ANO1 CRYBG1 VCAM1 DBF4 ABCA8
C1S INSIG1 ITIH3 OPN3 EOGT PCLAF SPON1 AEBP1 FGL1 FGG PTS OLFM1 ADGRG6 CRABP1 ARFGEF2 UGT2B4 DUSP7 CPS1 HAPLN1 RPA3 WASL MT1E SCAF4 CYB5R2 TOB1
PLXNC1 CXCL9 TXNDC9 APOB BCHE C4BPA CDKN2A MTUS1 TRIM22 RUFY3 PEG3 ASPN COMMD8 DENND1B RGS5 TMT1A KCNN2 SCG5 SLC25A46 ST6GALNAC5 TMEM255A COL4A3 ACP5 C1D MPZL2
ISOC1 CD200 LYZ CP ADH1B SDC1 SPARCL1 MRPS16 SLC25A32 MIA CLDN5 THBS2 PPFIBP1 GOLT1B CCL19 DUSP11 DNAJC15 STK17A AGPAT5 PPP1R13B MAGEA6 ARHGAP29

Down-regulated or lower (246):
ABCC1, ABHD5, ACTA1, ADAMTS1, ADAMTS5, ADD3, AKR1C3, ALDH3A2, ANO10, ANPEP, AQP3, ARRB2, ATP2B1, ATXN10, AUTS2, BIN1, BIRC3, BLVRB, BPHL, BPI, C5AR1, CAPNS1, CBS, CBX7, CD36,
CD59, CD9, CDKN1A, CEACAM6, CFD, CHAC1, CHN1, CITED2, CKB, CLC, CLCN3, CLIC1, CNPY3, COCH, COL18A1, CPA3, CPPED1, CRYAB, CRYM, CSGALNACT1, CSNK2B, CST2, CST7, CXCL1, CXCL2,
CXCL3, CXCL5, CXCR2, CYBB, CYBRD1, CYP1B1, DAXX, DCLK1, DDAH2, DGKD, DIRAS3, DKK1, DLK1, DLX2, DNAJA3, DNAJC6, DRC9, DYNC1I2, E2F2, EIF2S3, EIF3L, EIF5A, ELL2, EMX2, ENAH,
ENO1, ENO3, EPHX1, EPX, ERBB4, ERGIC3, FAM171A1, FCER1A, FERMT2, FGF13, FGF2, FGGY, FLOT1, FOLR1, FPR1, G6PD, GADD45A, GALNT7, GASK1B, GATA2, GDE1, GDI2, GNG11, GPC4, GPI,
GSTZ1, HAT1, HBD, HDC, HNRNPU, HSPA8, HSPB8, ID1, IL7R, IMPA2, INA, INHBB, ITGAV, ITM2A, KCNJ15, KIF1B, KLF4, KLHL21, KRT81, LAPTM4B, LASP1, LBH, LIF, LMO4, LPAR2,
LRP4, LTF, MAL, MAMLD1, MEF2C, MGAM, MLF1, MMP12, MMP3, MNDA, MPP1, MS4A3, MTCL1, NCF4, NEBL, NQO1, NQO2, NR3C1, NRGN, NRN1, NTS, OSMR, PACSIN2, PADI2, PDK4,
PDZD8, PDZK1IP1, PEA15, PENK, PF4, PFKL, PGAM1, PGAP3, PGD, PGGHG, PI3, PIP, PKM, PKP4, PLBD1, PLPP3, PLXNB2, POLR2I, POPDC3, PPBP, PPL, PPM1H, PPOX, PPP1R10, PPP1R1A,
PPP1R3C, PPP3CA, PRAME, PRB1, PRB3, PRB4, PRG2, PRKRA, PRTN3, PRUNE2, PXN, PYCR1, QSOX1, RAB11FIP2, RALB, RERE, RFC2, RNF167, S100A7, S100A9, SCRN1, SEMA3A, SEMA3C, SERPINI1, SLC22A4,
SLC25A12, SLC25A14, SLC27A2, SLC6A8, SLC7A11, SNAP25, SOX9, SPINT2, SPP1, SSB, SSBP2, STATH, STC1, STC2, STX4, STXBP2, SVIL, TBC1D31, TENT5A, TESK1, TGFA, TGFB1, TGFBR2, TGIF1, TLR4,
TMC5, TNFAIP2, TNFRSF12A, TNFSF10, TNIK, TNIP1, TOX3, TPSAB1, TPSB2, TRIM16, TSPAN4, TTLL1, TUBA4A, TUBB2A, UCHL1, WFDC2, WIF1, ZFP36L1, ZNF467, ZNF586, ZNF91

Set: Carglumic-Acid
